# Nih 3T3 Bpv-13 E6 GSE129593 1

Organism: Mus musculus
Source: Enrichr library RNAseq Automatic GEO Signatures Mouse
Set type: genes differentially expressed between conditions of a GEO RNA-seq study

Up-regulated or higher (250):
4930523C07Rik, Abca1, Abca2, Abhd2, Ablim1, Adamts14, Adamts7, Add3, Adi1, Adora2b, AI607873, Akap13, Angptl4, Ankrd28, Ano8, Ap1s2, Apcdd1, Aqp1, Arhgap22, Arl4c, Arl6ip5, Dok1, Asb4, Bnc1, Azin1,
Bdh2, Bicd2, Bin1, Birc2, Birc3, C3, Cachd1, Ccbe1, Ccl2, Ccl7, Cd109, Cd47, Cdk17, Cenpv, Cep43, Cgnl1, Chp1, Clip1, Cmtm4, Cobll1, Col12a1, Col8a1, Cpne2, Crabp1, Cracd,
Cspg4, Cxcl1, Cxcl10, Cxcl5, Cyp39a1, Dclk1, Dmpk, Dpy19l1, Dpysl3, Dtx3l, Dusp10, Dusp4, Eaf1, Ell2, Enc1, Enpp4, Entpd5, Hlf, Epb41l2, Epb41l3, F2r, Fam20a, Fas, Fdx1, Fgd3,
Fhdc1, Flrt3, Fmnl2, Foxg1, Frs2, Gadd45a, Galnt13, Rgs16, Gdnf, Gdpd1, Gdpd5, Gfra2, Ghr, Git2, Gm8113, Gnptab, Golt1b, Gpc1, Gpd2, Gpr137b, Gpr176, Grb10, Grem2, Grpr, Gsta4,
Gtf3c5, Gxylt2, Hdgfl3, Hip1, Hivep2, Hspa4l, Ier5, Ifngr2, Igfbp6, Ighm, Igsf9b, Il1rl1, Il33, Impact, Ipo13, Irf1, Irgm1, Itga6, Itga7, Itpripl2, Kif26b, Kirrel3, Klf4, Klhl2, Kremen1,
Lbh, Ldhb, Lgals3, Lgr4, Loxl3, Lpin2, Lta4h, Ltbp1, Lurap1l, Mafg, Man1a, Man2a1, Map1b, Map2k6, Map7d2, Mapk6, Metrnl, Mfge8, Mgat4b, Mmd, Mmp9, Pfn2, Mr1, Mt2, Myo1d,
Nceh1, Ndrg1, Nfe2l2, Nfkb2, Nfkbia, Nfkbie, Nfkbiz, Npnt, Nr2f1, Nudt4, Pappa2, Pcdh7, Pdgfc, Phospho1, Pik3r5, Pitpnm2, Plxna2, Plxna4, Ppm1e, Ppm1l, Prkca, Prl2c2, Prl2c3, Prl2c5, Psd3,
Psmd10, Ptger4, Pvr, Rab31, Rab32, Ralgds, Ralgps1, Rcan2, Relb, Retreg1, Rffl, Rflnb, Rgl1, Rgmb, Ripk2, Rnf150, Rnh1, RP24-560O24.2, Rpgrip1l, Rufy1, Rybp, Sema5a, Serpina3g, Serpina3i, Serpinb9,
Aig1, Sfrp2, Sgk1, Sh3pxd2a, Slc11a2, Slc16a10, Slc16a13, Slc16a9, Slc22a23, Slc43a2, Slc66a3, Slco2a1, Slit2, Slk, Sod2, Sord, Sort1, Sox4, Spon2, Srxn1, Stk17b, Stx11, Syne2, Me1, Tes,
Tjp2, Tlr2, Tmem158, Tmem65, Tnc, Tnfaip3, Traf3, Trib1, Trp53inp1, Tspan5, Txn1, Uap1l1, Ugcg, Usp20, Ust, Vat1, Vcam1, Vim, Vmn1r-ps128, Wnt5a, Zbtb7c, Zc3h12a, Zc3h12c, Zeb2, Zfand5

Down-regulated or lower (249):
5031410I06Rik, Acta2, Actr3b, Adamts10, Adamts2, Adamts1, Adamtsl4, Adcy1, Adgre5, Aff3, Agtr2, Aim2, Ak5, Aldh1a1, Amotl2, Angpt1, Ank, Ankrd44, Aplp2, Aspn, Atoh8, AW551984, Bgn, Bicc1, Brinp1,
Brinp3, C1galt1, Cacna1g, Cacng7, Cald1, Cav1, Cavin1, Cavin2, Ccn2, Cd248, Cd34, Cdc42ep3, Cdh11, Cdsn, Cemip2, Chd3, Chfr, Cnih1, Col11a1, Col1a1, Col28a1, Col4a2, Col5a2, Col6a1, Col6a2,
Cped1, Crim1, Csrp1, Ctla2a, Cyp1b1, Cyp26b1, Daam2, Dapk1, Dcn, Ddhd1, Disp1, Dlc1, Dlk1, Dock8, Ecm1, Ednra, Efemp2, Egfr, Emb, Epha4, Ephb2, Ephb3, Ermp1, Etv1, Fam114a1,
Fam131b, Fam43a, Farp1, Fat1, Fat4, Fermt2, Fez2, Fgf10, Fkbp9, Flnc, Flt1, Fn1, Foxc2, Foxf1, Fyn, Fzd4, Fzd8, Galnt18, Garre1, Gas1, Gas2, Gas6, Gcnt4, Gli2, Glis2,
Gm21663, Gm21680, Gm21698, Gria1, Gria3, Grik5, Heg1, Hes1, Id1, Igf1, Igfbp7, Igsf10, Il11ra1, Il13ra1, Il1rap, Inhba, Irs1, Irx1, Itga1, Itga11, Itih2, Itpr1, Jade1, Kazald1, Klhl29,
Lama4, Lamb1, Lmcd1, Lmo7, Lmod1, Lrp6, Ltbp2, Marcks, Med13l, Megf10, Hgf, Mfap5, Mgp, Mid1, Mn1, Mpdz, Ms4a4d, Msrb3, Myl9, Myo18a, Ncam1, Nfib, Nhsl1, Nid2, Nnmt,
Npr3, Nr4a1, Nrp1, Nuak1, Nuak2, Odc1, Ogn, Osmr, P4ha2, P4ha3, Pakap, Palld, Pappa, Pcdh18, Pde4b, Pdgfra, Pdgfrl, Pdlim5, Per2, Pfkfb3, Phactr1, Pkia, Plat, Plcb4, Plekha4,
Plekhh2, Plpp3, Postn, Prelp, Prickle1, Prickle2, Prokr1, Prr5l, Prss23, Ptgfr, Ptprg, Ptx3, Pwwp3b, Rai14, Rara, Rasl11a, Rgs2, Rhoj, S1pr1, Scara5, Scg2, Sema3a, Serpine2, Sesn3, Setbp1,
Sfrp1, Sh3bp4, Six1, Six4, Slc1a3, Slc4a10, Slc7a2, Slc7a5, Smoc1, Smoc2, Smpd3, Sned1, Sod3, Sorbs1, Sparcl1, Sptan1, Sptbn1, Ssbp3, Stat3, Sulf1, Svep1, Synpo, Tagln, Tgm2, Thbs1,
Thy1, Timp3, Tinagl1, Tlr6, Tmem176a, Tmem176b, Tmsb4x, Tnik, Tns2, Tns3, Tpm1, Trim30a, Trim30d, Unc5b, Vdr, Vegfd, Vip, Wnk4, Wwc1, Zfhx4, Zfp36l2, Zfp395, Zfp827, Zyx

Study: GSE129593
